Sunitinib_Hs 766T
Homo sapiens, Harmonizome dataset Tahoe Therapeutics Tahoe 100M Perturbation Atlas

Sunitinib perturbation in Hs 766T cell line (Tahoe Therapeutics)

Set type: drug perturbation
Association: gene-drug perturbation associations by differential expression of gene following drug perturbation
Measurement: gene expression by RNA-seq

Increased expression (100):
- CEMIP (cell migration inducing hyaluronidase 1)
- DHRS3 (dehydrogenase/reductase 3)
- PRELID2 (PRELI domain containing 2)
- KIAA1217 (KIAA1217)
- OGA (O-GlcNAcase)
- ITCH (itchy E3 ubiquitin protein ligase)
- LIFR (LIF receptor subunit alpha)
- CTNND1 (catenin delta 1)
- SLC5A3 (solute carrier family 5 member 3)
- H1-0 (H1.0 linker histone)
- TNFRSF10D (TNF receptor superfamily member 10d)
- NPEPPS (aminopeptidase puromycin sensitive)
- HYCC2 (hyccin PI4KA lipid kinase complex subunit 2)
- NAMPT (nicotinamide phosphoribosyltransferase)
- DSCAM (DS cell adhesion molecule)
- NCOA3 (nuclear receptor coactivator 3)
- MEF2A (myocyte enhancer factor 2A)
- ALDH3A1 (aldehyde dehydrogenase 3 family member A1)
- FLOT1 (flotillin 1)
- SBF2 (SET binding factor 2)
- SLC45A4 (solute carrier family 45 member 4)
- FHIP1A (FHF complex subunit HOOK interacting protein 1A)
- CDK19 (cyclin dependent kinase 19)
- BRWD3 (bromodomain and WD repeat domain containing 3)
- NT5C2 (5'-nucleotidase, cytosolic II)
- PNISR (PNN interacting serine and arginine rich protein)
- AOPEP (aminopeptidase O (putative))
- KDM3A (lysine demethylase 3A)
- B4GALT5 (beta-1,4-galactosyltransferase 5)
- ZNF292 (zinc finger protein 292)
- CD46 (CD46 molecule)
- ABHD17C (abhydrolase domain containing 17C, depalmitoylase)
- ANKRD10 (ankyrin repeat domain 10)
- DLG1 (discs large MAGUK scaffold protein 1)
- ARHGAP29 (Rho GTPase activating protein 29)
- ANKH (ANKH inorganic pyrophosphate transport regulator)
- ANKRD33B (ankyrin repeat domain 33B)
- HIP1 (huntingtin interacting protein 1)
- CD47 (CD47 molecule)
- PLAT (plasminogen activator, tissue type)
- PDK3 (pyruvate dehydrogenase kinase 3)
- DDB2 (damage specific DNA binding protein 2)
- YEATS2 (YEATS domain containing 2)
- CEP95 (centrosomal protein 95)
- ANXA11 (annexin A11)
- MARCHF6 (membrane associated ring-CH-type finger 6)
- HIF1A (hypoxia inducible factor 1 subunit alpha)
- PARP4 (poly(ADP-ribose) polymerase family member 4)
- ARFGEF2 (ARF guanine nucleotide exchange factor 2)
- MINDY2 (MINDY lysine 48 deubiquitinase 2)
- RB1CC1 (RB1 inducible coiled-coil 1)
- OTUD7B (OTU deubiquitinase 7B)
- USP24 (ubiquitin specific peptidase 24)
- MNAT1 (MNAT1 component of CDK activating kinase)
- POLR2A (RNA polymerase II subunit A)
- WDR26 (WD repeat domain 26)
- ANXA4 (annexin A4)
- KDM6A (lysine demethylase 6A)
- CYP1B1 (cytochrome P450 family 1 subfamily B member 1)
- CREBRF (CREB3 regulatory factor)
- RIPK2 (receptor interacting serine/threonine kinase 2)
- OSBPL6 (oxysterol binding protein like 6)
- ARHGAP12 (Rho GTPase activating protein 12)
- RNF145 (ring finger protein 145)
- DNAJC13 (DnaJ heat shock protein family (Hsp40) member C13)
- UBE2H (ubiquitin conjugating enzyme E2 H)
- ITGA3 (integrin subunit alpha 3)
- APOLD1 (apolipoprotein L domain containing 1)
- PLAAT3 (phospholipase A and acyltransferase 3)
- ELF2 (E74 like ETS transcription factor 2)
- PDE8A (phosphodiesterase 8A)
- LIN54 (lin-54 DREAM MuvB core complex component)
- PLAC8 (placenta associated 8)
- CDC42SE2 (CDC42 small effector 2)
- BIRC2 (baculoviral IAP repeat containing 2)
- PCCA (propionyl-CoA carboxylase subunit alpha)
- SERINC1 (serine incorporator 1)
- UVRAG (UV radiation resistance associated)
- ABCA5 (ATP binding cassette subfamily A member 5)
- PSMD5 (proteasome 26S subunit, non-ATPase 5)
- ATP6V1H (ATPase H+ transporting V1 subunit H)
- POU2F1 (POU class 2 homeobox 1)
- DNAH5 (dynein axonemal heavy chain 5)
- GATA6 (GATA binding protein 6)
- GNE (glucosamine (UDP-N-acetyl)-2-epimerase/N-acetylmannosamine kinase)
- ALDH1A3 (aldehyde dehydrogenase 1 family member A3)
- RNF19B (ring finger protein 19B)
- TMEM41B (transmembrane protein 41B)
- SLC41A2 (solute carrier family 41 member 2)
- OSBPL9 (oxysterol binding protein like 9)
- PLEKHA1 (pleckstrin homology domain containing A1)
- PSMF1 (proteasome inhibitor subunit 1)
- SCD (stearoyl-CoA desaturase)
- GPBP1L1 (GC-rich promoter binding protein 1 like 1)
- RSRP1 (arginine and serine rich protein 1)
- SOS1 (SOS Ras/Rac guanine nucleotide exchange factor 1)
- MRPS6 (mitochondrial ribosomal protein S6)
- RNF149 (ring finger protein 149)
- SCFD1 (sec1 family domain containing 1)
- FAM168B (family with sequence similarity 168 member B)

Decreased expression (100):
TIMP3, CD55, GAPDH, HSP90B1, FLNB, POTEF, ANXA1, IL1RAPL1, LMO7, LDHA, ENO1, PALM2AKAP2, NDRG1, SLC35F3, MTSS1, CD44, PODXL, HSP90AA1, DPYD, ALCAM, PGK1, TMSB10, RPS6, HSPG2, RASAL2,
PDLIM5, PTMA, ITGA6, KCNMA1, ZC3HAV1, HSP90AB1, RPS8, APLP2, LOC112694756, IFITM3, B2M, ANO1, PLS3, LRRFIP1, CAV1, IFITM1, MT2A, ANXA2, RPS3, EMP1, ABL2, NFATC2, S100A10, PSD3, RPL37,
ATP1B1, CDK6, LAMC2, TPM3, EZR, HMGA2, HERC4, PPDPF, SULF2, HIVEP3, SAMD9, ZSWIM6, CALB1, RACK1, PALLD, ASAP1, GRB10, RPL11, HM13, ATP2B4, TGM2, ADAMTS6, EEF2, LMNA, RPL23,
MARCKS, RIGI, FUT8, PDE4D, ACTN4, MACF1, AKAP13, INTS6, GBE1, KTN1, MSN, KLF5, CALR, F3, HSPD1, YBX1, GOLGB1, TSC22D1, YWHAB, RPS25, RABGAP1L, TAGLN2, MAP4K4, RPS19, PKM
